# GSE201042_2_v_3_ptpmt1_mouse

Organism: Mus musculus (genes given as human orthologs)
Source: Harmonizome dataset RummaGEO Gene Perturbation Signatures
Set type: gene perturbation
Association: gene-gene perturbation associations by differential expression of genes across RNA-seq samples from NCBI GEO
Measurement: gene expression by RNA-seq

wt ptgc cardiomyocytes control ptpmt1 specific knockout gcn2 nockout mouse line vs (cko) cardiomyocytes ptpmt1 specific knockout mouse line (RummaGEO, )

Increased expression (1448):
PIH1D1, GMPR2, MMADHC, TMEM161A, NBL1, PQBP1, ANXA2, COASY, BANF1, U2AF1, ZNF358, NOB1, VKORC1, LONP1, LANCL1, CYP27A1, USP50, PAFAH1B3, ARHGDIA, NUDT16L1, MESD, TOR1A, CDK4, FABP5, ICAM2,
RAB34, APOE, CSRP2, YARS1, COL5A2, GPX3, PFDN6, PCDH1, DBN1, KRT18, COL1A1, CANT1, MISP, NAPA, MXRA8, TCN2, LOXL1, LGALS1, ULK1, DPCD, RPL36, TSPO, DLK1, TRIM46, ATP5MC1,
SLC39A7, ST8SIA2, RAB3IL1, TMEM9, GPANK1, DDAH2, C1orf159, SMYD5, IL27RA, SBK1, ORMDL3, GNB3, ZNF395, FMNL3, SSC5D, PIEZO2, SLC25A39, BRD2, TMEM222, HES6, HRK, SORBS3, TWF2, CD320, UBXN10,
NDUFS2, RPS6KA4, TRIM35, ARPC3, COL9A1, KCNQ4, BOC, EFNA4, ACTG1, DIABLO, BEX3, GAPDH, DLG3, TRAF4, PKDCC, SQSTM1, TMED4, CCDC157, PRPF31, GRHL3, LIMK2, MTMR11, ANKS3, MMP28, QTRT1,
ZFYVE21, DCPS, NAT9, DFFB, MCRS1, HINT2, RPL12, MEOX1, USF1, SARAF, RAB28, SDF2, MANBAL, CTSD, FNDC1, CAPG, PEF1, CCDC12, RPL18, RALY, COMMD4, NHP2, B9D2, C18orf54, RPS17,
RCC1, NSFL1C, SEMA3F, ASCC1, CD34, CREB3L1, TMEM150A, CCDC28B, ARHGEF25, SPINT2, HSPB7, DOK7, C1S, RPL32, NKAIN1, BNIP1, PIN1, LAPTM4B, MORN4, RANBP3, RHBDD1, APLP1, RPL26, GLT8D1, CARHSP1,
EEF1A1, MTCH1, APH1A, ANP32A, FAU, CIAO1, PODXL, RPS3, FBLN5, SF3A3, PSD, RPS16, CIAO2B, TRIM47, NDUFA11, SERPING1, SNRPB, CD2BP2, NDOR1, PSPH, PHF10, ERP29, CDK2AP2, EIF4EBP1, CCDC97,
CYB5R2, CHD5, CHERP, RHBDF1, STK40, GABARAP, CLIC1, ATF6B, STAG3, FIBIN, SERPINH1, SLC7A7, LSP1, KRTCAP2, URM1, FXYD6, ALG3, BST2, TMEM234, WSB1, ENSA, LOXL3, FSTL3, PUF60, CACNB1,
THOC6, ZFP57, MYL6, MVB12A, ZBTB18, PKN3, SESN2, PCK2, ISLR, MGP, UBE2Q1, RRP36, RRAGA, SH3BGRL3, STX16, WDR73, MGARP, S100A6, RPL13A, OGG1, G6PD, TGIF2, LAMTOR4, ATP5ME, EPHB6,
DDX17, ANTKMT, MTURN, SMIM7, MRPL52, PRR13, WNT5B, CDK5, INHA, PRMT1, FGFR3, RAB1B, RABL6, HAUS4, ANKRD13B, MAGED2, RPS11, IZUMO4, PGAP2, LTK, FBXL12, SHC1, PACSIN2, CDPF1, SMIM12,
SEC61B, TCF21, GPATCH4, MYL3, GMEB2, PFDN1, SELENOK, SELENOM, DPH1, RPA2, NICN1, PGGHG, PSMC4, NCDN, CARD10, GTF2F1, STK25, ABLIM3, ATF5, ST6GALNAC5, DPF2, NDN, CACNG7, ERLN, ETHE1,
ZBTB48, KCTD2, FKBP4, PLOD3, NOC2L, TUBB2A, NME3, GOT1, PHETA1, TMEM230, AP2M1, NDEL1, MEA1, DBNDD2, NEURL2, NDUFS8, CDSN, HYAL2, ST6GALNAC6, BET1L, COL14A1, PGAP4, HDAC10, ALDH1L2, CRYAB,
WRAP73, RGL2, STUB1, POLR3C, IL11RA, SH2D3C, ENDOV, FXYD5, SVBP, PDLIM1, CDIPT, DTX3, HSPA9, ZGPAT, ZNF250, LRP3, TXNDC17, ZFAND2B, KIFC2, LAMTOR2, RNF181, LDAF1, NUDC, SLC1A4, MOGS,
MFAP4, BCAT1, TNNC1, TRIM62, MICOS13, PLAT, ITGA3, ZSCAN18, NEURL1, HERPUD1, PSMB4, MAPKAPK5, ARFRP1, THAP3, SEMA7A, COX4I2, UQCRQ, ARHGAP45, PEX5, MRPL24, KRT8, PHKG2, RPP21, CNPPD1, CXCL16,
PARD6A, DNAJB2, CDC42SE2, SPSB1, COPS8, HAUS7, PDLIM3, LTBP3, ZNF428, ZNF346, CYBC1, PSME3IP1, MXD4, SLC10A3, IL2RG, CDK11B, BLOC1S1, FOXRED1, CMTM3, BAD, RMND5B, NINJ1, VPS16, RARRES2, XBP1,
MIF, SLC10A6, TMEM129, DNAJC7, RNF5, DPEP1, UNC119B, AAGAB, CDC42SE1, SEMA3G, ID1, EIF3K, MST1R, CSRP3, E2F4, NUPR1, MAPK7, IP6K1, KLHL25, ZNF707, FNDC5, SSR2, TMEM256, CCDC136, INHBA,
H2AZ1, FTH1, HNRNPA2B1, JTB, MYORG, TMED3, PEAR1, SPOUT1, EEF1G, PYCR1, WDR83OS, SPARCL1, MPP2, ZNF213, CTSF, SNAI1, SRP14, PSMD13, RBM42, TMEM176A, NKX3-1, FRZB, MMP14, DAP, ALDH18A1,
JDP2, NDE1, AP1S1, SRSF6, HOMER3, CSNK1D, INKA1, SEC24C, COPZ1, GADD45A, ATP6V1E1, FNDC4, LTBP4, CDC37, GNAS, NUP62, FZD1, NNAT, STC2, DRG2, NME4, COL8A2, GLE1, NPC2, CBY1,
IGSF8, THAP11, STX4, SPON2, HSP90AB1, GLIPR2, EFEMP2, PIK3R2, DCTPP1, C14orf93, ARL8A, FIS1, CRABP1, NDUFS7, MAFG, MKNK2, YPEL3, VIM, VLDLR, TAGLN2, SDF4, RETREG3, NPDC1, DYNC2I2, ADAMTS8,
SNRPD3, NR4A1, KLHL22, ADM2, UBALD2, TAF6, PPP1R15A, LRRC45, AP3S2, MYRF, MRC2, FAM114A2, RANGRF, PDCD2L, MAP1LC3B, AP4M1, KIF1A, PHYHD1, PHC2, CD248, CTH, NAGLU, FBXL16, PKM, MAGEH1,
UNC119, PLTP, SNAP47, NUDT18, DAGLA, DPM3, UBTF, RIMS3, BOLA1, TRIM66, FSD1, CERS5, CCT7, FKBP8, RRAS, CPEB1, PEX6, TMEM219, CDKN1A, RHBDD3, MRPL23, MAEA, PEA15, AK2, MKNK1,
STBD1, SRD5A1, SLC25A4, IRAK1, GRAMD1A, ENG, SLC6A9, ANKRD54, TMEM208, FKBP2, COLGALT1, RPS19BP1, SMIM11, NPM3, ARFGAP2, CREB3L2, HACL2, SLC44A5, CMTM7, P4HA3, MYDGF, TMED9, CD151, GHITM, CPT1C,
MINDY1, SPIRE2, PALM3, GPX7, AXL, COL18A1, VARS1, FGF11, SLX9, SIVA1, P3H3, ELOB, CKMT1B, NKX2-6, TXLNA, ADAM8, TSSC4, RTF2, DNAL4, CACNG4, COL16A1, KLK8, TARS1, GLOD4, EZR,
ATP5PD, POGLUT1, TXN2, CLCF1, PRNP, C1orf174, DYNC2LI1, SEC11A, SLC31A2, GCHFR, FXYD1, SNX8, STMN2, DPYSL5, POLR2E, F11R, SMIM1, TMEM109, LYSMD4, NOL12, NIBAN2, MPDU1, PFDN5, GPX4, MFAP2,
UPK3B, LOC728392, INTS11, CORO1B, EMILIN1, HSD3B7, SFRP2, MYBPC1, RNF44, CYB561A3, CPXM1, TMEM8B, SUPT4H1, BBC3, PTBP1, AEBP1, CYP26B1, GIT1, FCGRT, PDLIM2, RPL14, TRIAP1, SLC35H1, SRM, ZSWIM7,
SCPEP1, ARPC1B, BEX2, POLR1G, CNPY2, ZNF362, CHCHD5, ELOF1, SEC14L1, S100A16, POLR1C, LZTS2, NHSL3, DCXR, COX18, LASP1, HNRNPH1, PDGFRB, CPE, FAM174C, GLI2, APOBR, PRPF40B, SDR39U1, LAMTOR1,
CLIP3, ARHGEF28, TEX264, FKBP1B, MGAT4B, CHST14, ALKBH6, RPS27A, STX1A, CYTL1, DTD1, ALDOA, THTPA, DCTN2, PHPT1, DTYMK, SLC61A1, PMP22, TBCB, AGAP3, CCDC9, SCG5, MMP11, CCS, NUP85,
RPSA, CRY2, CENPT, TPI1, FSTL1, ATP6V0B, KIF26A, GPC3, C19orf53, HTRA1, BHLHE40, PLP2, ATG101, BOD1, HARS2, ZNF692, PRKCD, PENK, RPS10, PRELID1, WDR77, PDE9A, CHAC1, CTSB, KCNIP3,
HSPB8, AKR1A1, MAP2K1, JPT1, TAF11, GTF3C2, TAF15, NCAPH2, TINAGL1, LARS2, CTSL, FIBCD1, RPL35A, ARFGAP3, RPS9, DDIT4, PLIN3, AAMP, HPS4, C12orf43, POLR2D, POP7, CCDC124, RPL23, SYS1,
MYG1, HIRIP3, UNC5B, UAP1L1, ADAM15, LTO1, WDR18, MCAT, TM2D3, XPOT, TIMM13, CIRBP, GINS2, CARS1, CEBPB, NFKBIL1, PSME2, IGF2BP2, NFE2L1, DPH6, NPR1, MAGED1, GSDMD, ZNF32, GPSM1,
NDUFB10, MASP1, NUDT22, SYNPO, P4HB, NDUFAF3, TMEM138, CIAPIN1, BRD3OS, MTHFR, CCL27, NIBAN1, GMIP, C15orf40, BIN1, BID, PSMB3, COL15A1, TNFRSF12A, CHLSN, CIART, NDUFV1, TUB, DLGAP3, GORASP1,
DDR2, ATP5MC2, SFRP1, ATF4, LY6E, CEP250, TNNT2, MAPK8IP1, AARS1, SF3B5, RACK1, RCC2, CNN1, IGFBP7, RDM1, HAX1, PTK7, DPM2, POLR2J, PDGFC, TUBA1A, SMG5, TP53RK, SLC7A11, COPS7B,
RABAC1, DBI, ITPA, ATXN7L3, SERF2, TXNDC15, COPS6, UCN, MYL7, SHC2, MTG1, ADAMTS2, PHF5A, ST3GAL4, COPE, GOLM1, PLEKHA6, SNRNP70, ROMO1, MED8, COL27A1, TPD52L2, CXCL12, PYGO2, RPL4,
NARS1, TK1, GRHPR, CFP, RPL18A, IRAK2, VSTM5, HSPBP1, C8orf58, MARS1, DBNL, MIB2, BIRC5, TRO, NFATC4, SARS1, NDUFA6, RNASEH2A, NOLC1, FBLN2, RPS5, KDELR3, NATD1, NUBP2, BMF,
P3H4, ZNF511, RGS5, PRAF2, MAP1LC3A, DDX41, DACT2, COX19, SURF6, WDR45, CRISPLD2, ATP5F1E, ZPR1, ANGPTL6, EEF1B2, LRRC42, NGRN, RIC8A, RNF114, TRIP6, FUOM, RPL27, IFRD2, EEF1D, EFS,
FABP3, NDUFB7, SCRN1, TFPT, GPC2, ITGB4, SHROOM1, ECSCR, RPL7A, NDUFA2, SNRNP35, TOR2A, NPR2, VEGFA, CFL1, ACAD8, YKT6, PNN, TAX1BP3, ADGRB2, CHMP1A, NR2C2AP, BRMS1, COQ9, MPC1,
MID1IP1, ID3, ATRAID, MMP23B, BAALC, OGFR, BGN, ART4, CEMIP, PLEKHH3, TCIM, TEN1, EFHD2, NOP16, CALCOCO1, HNRNPH3, ELP5, SMIM20, GOSR2, STMP1, ASF1B, METRN, LDHB, PHF23, TMEM205,
ANAPC7, NPRL2, EXOC7, LZTR1, H2AZ2, ALOX5AP, EIF3H, RECK, PDXP, ZC3H11A, UBL7, WNT9A, SH3BP2, HTRA3, TP53I13, DDIT3, RPS20, UBAC1, GATD3, PRDX2, BCL7B, HEY1, RFC2, TM2D2, HMOX1,
TIMM50, LAMC2, COL1A2, VMA22, TRAPPC6A, DCAF11, ATP6V1F, LMCD1, COX4I1, CNTFR, LRRC61, NACA, CREB3, MAP4K2, SEPTIN6, SLC39A3, ABCF2, FBL, NTPCR, SLC26A1, SERPINF1, BABAM1, ANP32B, COL11A2, RHOC,
SMOC2, MED21, MGMT, COTL1, GSS, PRDX5, ANXA11, RPL19, HILPDA, CLU, PSMB6, DNPEP, APRT, VPS28, NCLN, ISL1, PBXIP1, PMVK, PDGFRA, TNNI1, CRCP, ACYP2, GNG8, ARHGEF2, RPAIN,
PLA2G12A, TMEM132A, MRPL10, HSCB, FMOD, RPS15, NTMT1, C14orf132, CD99L2, TMEM175, ELOVL1, ARL2, KCTD5, EPHA1, ATOX1, TGFBRAP1, ADAM33, ANKRD10, SAPCD1, SLC3A2, ACKR3, DDT, ITGB5, CTTN, PSMG3,
TLE6, BOP1, KIFC3, MEI4, SLC25A22, TGFBI, CDKN2D, NOSIP, CCNL2, GFUS, CCDC137, FOXP4, GALK1, BCL2L2, NABP2, ANXA5, RNF41, HMGB3, TNNI3, GRWD1, CPNE1, SEMA5B, ARHGEF40, PTN, MED29,
TSPAN4, LMNB2, C1orf226, LUM, RCN3, WTIP, GGA1, RUVBL1, MRPL20, COMMD5, ZNF503, AGT, RBP1, CDK5RAP3, NHERF2, POLR1E, HCFC1R1, TCF19, DDX39B, TCAP, PRPF38B, VPS26C, ABHD11, ANAPC15, NUCB1,
RUSC1, NDUFA7, PRPF19, MDFI, ECH1, ACOT7, PLEKHO1, SLC50A1, CASTOR1, PELP1, NT5C, WDR86, AMPH, TMEM120A, EMP3, ZNF598, ERCC2, TMC6, VAMP8, UCHL1, ASIC1, SLC35B2, CACNB3, SLC7A5, PEMT,
FOXO4, EMC4, LMBR1L, HOXD3, ARFIP2, GRN, ARAF, TMEM237, UBL4A, GOLIM4, COX6A2, TCF25, FUS, PLD3, NMRAL1, RPL24, SURF2, CTNNBIP1, SLC37A4, POLR1H, MRPL22, TSLIG3C, LGMN, ACE, ATF3,
RPL22, HEYL, ZNF777, ECSIT, IPO4, MRPL12, ZMAT2, ERH, BLOC1S6, SDC1, TRNAU1AP, LBH, ATP5MC3, NSG1, JAM3, RPS14, CD82, TMEM119, GPR137, MRPS18B, SYDE1, STK16, CTSA, PELI3, UBE2C,
SUMF2, KRI1, MYL4, COL3A1, SEC13, ADAMTSL5, ADM, PDGFRL, RAB5C, RASL11B, CNPY3, SPAG7, RNH1, BICDL1, DCTN3, MAF1, CYB5R1, USE1, TRIB3, CUEDC2, PPIE, PICK1, MBD6, RPL10A, TMEM98,
SOCS2, FADS3, AGRN, GALNT14, DPP7, STX5, UBXN1, NELFB, COPZ2, PPIB, NDRG2, AEN, RPLP1, STMN4, MPG, ARL4D, LAMA5, PEBP1, TMEM26, CDH3, PSMD4, ARHGAP27, SH3BP5, GARS1, SLC25A45,
MED22, TSPAN14, GOLGA2, RFXANK, TERF2, PDGFB, CAMK1, GET3, KCNE5, GPN3, RGL3, LSG1, WHR1, CLSTN1, ZYX, GCAT, TEDC2, ACTG2, MRPL21, BMP4, ABHD14A, GPS2, DDX49, PTMA, TPP1,
MSTN, SOAT2, EIF6, GEMIN7, RPLP2, TUBA1B, CD200, WDR74, TRIM63, MRPL36, UNC13A, AIFM2, GPT2, MEIS3, B3GNT7, GAS6, TMEM147, FTL, DGAT1, CCDC51, CNTNAP3, CLIP2, NDUFV3, PPP1R11, OPRL1,
GBA1, CLPP, CD63, DDX27, CTNNB1, SCAMP5, GNGT2, CNOT12, SDSL, OAZ2, SSNA1, MEGF6, OAZ1, NADK, TBC1D10A, NAALADL1, RBM17, CDC42EP4, ITM2A, ZNF185, BACC1, FZD7, AVPI1, CHMP3, CA3,
AIMP2, LRPAP1, PYCR3, EIF3I, LRRN4, EXTL1, TRMT61A, FAM168B, TIMP1, TIMM10, TACR1, C1QA, HAUS5, HSD17B1, ERCC1, TRAPPC2L, MMP2, RRBP1, NAGA, PMM1, PHF1, EIF2B4, YIF1A, CHCHD2, RABEP2,
ISL2, OLFML2B, UPP1, SLC25A1, RPL8, CBR1, SHMT2, SSR4, SLC25A33, C11orf24, NKAIN4, LINGO2, HMGB2, NT5C3B, TMEM59, SLC7A3, PTTG1IP, TUBB4A, MRPS28, MGAT3, CIMAP1C, ASNS, CYP2S1, DPH7, CTHRC1,
PDRG1, AURKAIP1, PHGDH, UROD, SCRIB, SHISA2, TCOF1, ADAMTS7, COPS7A, CIB1, APLN, NECAP2, NAGPA, RAB36, GPR85, FBXL6, CTSZ, SGSH, AP2S1, NRBP1, GPS1, IFT20, BCCIP, MAPK8IP2, LSM7,
C5orf15, KHNYN, GUK1, RNF121, PPDPF, ING4, TMEM151A, G0S2, VMA12, SRA1, RPL36A, ATP5MF, CCT3, CNPY4, MTHFD2, IGF2, GANC, GDE1, CDH18, CSRP1, TNPO2, REXO4, GET4, CARD19, GPN2,
NDUFB9, DNTTIP1, POLR2G, GSTO1, CD55, SPARC, SWI5, TAC3, PSMD8, PSAT1, TBL3, S100A11, COX6B2, NCKAP1, RPS19, MCRIP1, SFT2D1, DOHH, GDF15, TNNI2, PRRG2, OGT, SNX15, GIMAP1, LDHA,
PTGIS, ADCYAP1R1, SLC30A3, KXD1, TMEM176B, MYO1F, TCP11L2, TCTA, NAGK, NEDD8, CRMP1, ARFGAP1, SOX12, SLC1A5, RPL21, IAH1, STARD5, NRBP2, TBC1D16, TK2, IP6K2, RASSF1, RSRP1, ALG1, C12orf57,
MEF2B, C9orf78, IARS1, ZMAT5, CNDP2, CDK2AP1, SELENOS, WDR4, CAMKK1, AQP1, ADPRS, KCP, UBQLN4, DOLPP1, NDRG1, EEIG1, DKK2, RPS4X, RRP8, CLDN5, ACY1, NAB2, POSTN

Decreased expression (116):
- H1-2 (H1.2 linker histone, cluster member)
- ZNF451 (zinc finger protein 451)
- LOC124904660 (putative zinc finger protein 826)
- HTR2B (5-hydroxytryptamine receptor 2B)
- GPR82 (G protein-coupled receptor 82)
- PAX3 (paired box 3)
- LRRTM3 (leucine rich repeat transmembrane neuronal 3)
- UNC13C (unc-13 homolog C)
- OR1N1 (olfactory receptor family 1 subfamily N member 1)
- NIPAL2 (NIPA like domain containing 2)
- AHNAK (AHNAK nucleoprotein)
- ZEB2 (zinc finger E-box binding homeobox 2)
- MBD5 (methyl-CpG binding domain protein 5)
- PRSS55 (serine protease 55)
- DPYSL2 (dihydropyrimidinase like 2)
- VPS13B (vacuolar protein sorting 13 homolog B)
- ZNF750 (zinc finger protein 750)
- TENM1 (teneurin transmembrane protein 1)
- PDE6B (phosphodiesterase 6B)
- CREBBP (CREB binding lysine acetyltransferase)
- MDGA2 (MAM domain containing glycosylphosphatidylinositol anchor 2)
- TAC4 (tachykinin precursor 4)
- ADNP (activity dependent neuroprotector homeobox)
- IL18RAP (interleukin 18 receptor accessory protein)
- KMT2C (lysine methyltransferase 2C)
- GPR18 (G protein-coupled receptor 18)
- OMG (oligodendrocyte myelin glycoprotein)
- GRK4 (G protein-coupled receptor kinase 4)
- PDE6A (phosphodiesterase 6A)
- RAB3C (RAB3C, member RAS oncogene family)
- LPP (LIM domain containing preferred translocation partner in lipoma)
- H2AC4 (H2A clustered histone 4)
- TMEM243 (transmembrane protein 243)
- CCDC107 (coiled-coil domain containing 107)
- ZFPM2 (zinc finger protein, FOG family member 2)
- P2RY14 (purinergic receptor P2Y14)
- GRID2 (glutamate ionotropic receptor delta type subunit 2)
- PDE4D (phosphodiesterase 4D)
- KCND2 (potassium voltage-gated channel subfamily D member 2)
- SLC5A3 (solute carrier family 5 member 3)
- FIGN (fidgetin, microtubule severing factor)
- TCF20 (transcription factor 20)
- DMD (dystrophin)
- AMELX (amelogenin X-linked)
- NRP2 (neuropilin 2)
- FOXB1 (forkhead box B1)
- ZNF488 (zinc finger protein 488)
- TTN (titin)
- PHYKPL (5-phosphohydroxy-L-lysine phospho-lyase)
- PTPMT1 (protein tyrosine phosphatase mitochondrial 1)
- C12orf71 (chromosome 12 open reading frame 71)
- H1-1 (H1.1 linker histone, cluster member)
- ZNF407 (zinc finger protein 407)
- OR6P1 (olfactory receptor family 6 subfamily P member 1)
- L3MBTL4 (L3MBTL histone methyl-lysine binding protein 4)
- RBM15 (RNA binding motif protein 15)
- MCC (MCC regulator of Wnt signaling pathway)
- TRPS1 (transcriptional repressor GATA binding 1)
- OR51B4 (olfactory receptor family 51 subfamily B member 4)
- NOCT (nocturnin)
- CBLB (Cbl proto-oncogene B)
- FBXO43 (F-box protein 43)
- OR4D5 (olfactory receptor family 4 subfamily D member 5)
- OR4P4 (olfactory receptor family 4 subfamily P member 4)
- RTL1 (retrotransposon Gag like 1)
- POU5F2 (POU domain class 5, transcription factor 2)
- ZBTB20 (zinc finger and BTB domain containing 20)
- NF1 (neurofibromin 1)
- H3C1 (H3 clustered histone 1)
- MCMDC2 (minichromosome maintenance domain containing 2)
- INSYN2A (inhibitory synaptic factor 2A)
- H1-5 (H1.5 linker histone, cluster member)
- PCDHGB1 (protocadherin gamma subfamily B, 1)
- LRRTM2 (leucine rich repeat transmembrane neuronal 2)
- SAMD7 (sterile alpha motif domain containing 7)
- CTNNA3 (catenin alpha 3)
- SLC6A20 (solute carrier family 6 member 20)
- CALHM4 (calcium homeostasis modulator family member 4)
- ANKRD44 (ankyrin repeat domain 44)
- OMD (osteomodulin)
- GUCY1A2 (guanylate cyclase 1 soluble subunit alpha 2)
- FGD4 (FYVE, RhoGEF and PH domain containing 4)
- SAG (S-antigen visual arrestin)
- DDI1 (DDI proteasomal shuttling factor 1)
- SVOPL (SVOP like)
- CPA6 (carboxypeptidase A6)
- COL10A1 (collagen type X alpha 1 chain)
- DST (dystonin)
- HUS1B (HUS1 checkpoint clamp component B)
- PRSS48 (serine protease 48)
- MACF1 (microtubule actin crosslinking factor 1)
- H1-4 (H1.4 linker histone, cluster member)
- H2AC19 (H2A clustered histone 19)
- C8A (complement C8 alpha chain)
- H3C13 (H3 clustered histone 13)
- KLHL31 (kelch like family member 31)
- BICD1 (BICD cargo adaptor 1)
- TMEM72 (transmembrane protein 72)
- XDH (xanthine dehydrogenase)
- H1-6 (H1.6 linker histone, cluster member)
- AQP11 (aquaporin 11)
- CDK12 (cyclin dependent kinase 12)
- B3GALT2 (beta-1,3-galactosyltransferase 2)
- NFIB (nuclear factor I B)
- OR10G6 (olfactory receptor family 10 subfamily G member 6)
- JAKMIP2 (janus kinase and microtubule interacting protein 2)
- ZFHX3 (zinc finger homeobox 3)
- H2AC20 (H2A clustered histone 20)
- NEB (nebulin)
- PCSK2 (proprotein convertase subtilisin/kexin type 2)
- NOPCHAP1 (NOP protein chaperone 1)
- PAN3 (poly(A) specific ribonuclease subunit PAN3)
- PCDH7 (protocadherin 7)
- CNGA3 (cyclic nucleotide gated channel subunit alpha 3)
- NFIA (nuclear factor I A)
- OR6A2 (olfactory receptor family 6 subfamily A member 2)

Study: GSE201042
Link: https://rummageo.com/term-search?q=GSE201042
